Organism: Homo sapiens
Source: Harmonizome dataset Carcinogenome Chemical Perturbation Carcinogenicity Signatures
Set type: small molecule perturbation
Association: gene-small molecule perturbation associations by differential expression of gene following small molecule perturbation
Measurement: gene expression by L1000 assay

Increased expression (5):
- C2CD2 (C2 calcium dependent domain containing 2)
- TRIT1 (tRNA isopentenyltransferase 1)
- HMGN1 (high mobility group nucleosome binding domain 1)
- TOMM34 (translocase of outer mitochondrial membrane 34)
- PRSS58 (serine protease 58)

Decreased expression (17):
S100A8, MRPS16, BAG3, MICU1, PPP3CB, FASTKD5, SIRT1, P4HTM, TM9SF3, ASCC1, REEP5, SLC25A11, NR1H3, AGAP4, CCNL2, ST8SIA1, POMGNT1

Gene list: CRCGN015_MCF10A_48H:L21
3,3'-dichlorobenzidine 10.75 um perturbation at 48 h in MCF10A (Carcinogenome)
